# BRD-A23290232_westcort_A549_6.0_h_10.0_um

Organism: Homo sapiens
Source: Harmonizome dataset LINCS L1000 CMAP Signatures of Differentially Expressed Genes for Small Molecules
Set type: small molecule perturbation
Association: gene-small molecule associations by differential expression of gene following small molecule perturbation
Measurement: gene expression by L1000 assay

Increased expression (85):
1060P11.3, ACSL1, ADIRF, AHNAK2, AQP1, AQP3, ARID5B, ASS1, AZGP1, BCL6, BTG1, C2, CALD1, CARMIL1, CD163, CFB, CITED2, CRABP2, CXCL14, CYB5A, CYP4B1, DDIT4, DPP4, DPT, E2F2,
EMP1, EVL, F13A1, FGG, FKBP5, FOSB, GADD45B, GAL, GLUL, HERPUD1, HK1, HLA-DQA1, HLA-DQB1, HOXC6, IL7R, KLF2, KLF9, KRT15, LPL, MAFB, MFAP5, MXRA5, NDNF, NFKBIA, NNMT,
NOL3, PER1, POU2AF1, PRKAR2B, PRKCD, REXO2, RFX5, RGCC, RGS1, RGS2, RNASE1, RTN2, SELENBP1, SERPINE1, SERPING1, SFTPA2, SFTPB, SIK1, SLC1A3, SLIT2, ST6GAL1, STMN2, TBC1D9, TFAP2B, TIMP3,
TMEM176B, TMSB15A, TNC, TSC22D3, TSPAN13, TWIST1, VSIG4, ZBTB16, ZFP36, ZW10

Decreased expression (69):
ACTN2, ADD3, AGR2, AKR1C3, ALDH5A1, ARPP19, ATP1A2, BTG3, CAMK2N1, CASP7, CBR3, CCL2, CCND2, CKM, CLU, CXCL1, CXCL8, DDX3Y, DEFA4, DKK3, DMD, EIF1AY, F2RL1, FGFR3, FOSL1,
GALNT12, GPX2, GSTM3, HOPX, ID2, ID4, IER3, IGFBP3, ITPRID2, JAG1, KDM5D, KLHL41, LCN2, LIF, LRP4, LYZ, MAFF, MPO, MYBPC1, MYL1, MYL2, OLFM4, PERP, PHLDA1, PLCB1,
PTP4A1, RBP1, RNF128, RPIA, RPL39L, RPS4Y1, S100A12, S100P, SLC7A11, SMAD3, SOX9, SPRY2, SRGN, SYNJ2, TFF3, TRIM2, UPK1B, VDAC1, WNT5A
